Set: trimetazidine-2876
Species: Homo sapiens
Database: Harmonizome dataset CMAP Signatures of Differentially Expressed Genes for Small Molecules
Set type: small molecule perturbation
Association: gene-small molecule associations by differential expression of gene following small molecule perturbation
Measurement: gene expression by microarray

Increased expression (99):
PARD3, STAT4, IFNA14, DGCR2, CCT6B, SHANK1, SERGEF, TNFAIP6, BCL2A1, ANKRD55, NEURL1, DPF3, PPFIBP2, HOXA11, HCN2, RUNX1, XIST, RASSF8, TMCC2, PAPPA, ARID4B, CEACAM4, SHFL, MNMIP1, RPL23AP32,
WDR1, SCN8A, SUGP1, NFATC4, IKZF1, ASIC1, INHBE, FLOT1, TUBA3C, CR1, PKP2, PAIP2B, FN1, FGF6, GPRC5B, RIC3, TLE1, OSBPL10, FAM182B, GSTT4, SHMT1, PXN, SFTPB, DNAJC4, APAF1,
TCF3, PLXNB3, CRIP1, SLC24A1, PPARA, SLC52A1, PML, PLCH1, COPZ2, PTGDS, SATB1, SFRP5, PAX5, ATP11A, CYP17A1, LINC02249, NID1, AFF2, KCNC3, UTY, SOAT2, CTSF, NUMA1, CDH10, MXD4,
ZBTB17, GSDME, PTPN12, PPP2R3B, TMEM63A, ARHGEF28, TENM1, SPTLC2, ELAC2, PRKCB, VAMP5, FAM174B, AIRE, SIX2, WASL, PLAC4, CNPY4, TGFBR2, CYP3A7, SPDEF, MLLT10, SNED1, PLLP, DVL2

Decreased expression (97):
- PIK3R2 (phosphoinositide-3-kinase regulatory subunit 2)
- SERPINA5 (serpin family A member 5)
- NOS1AP (nitric oxide synthase 1 adaptor protein)
- CAMK1 (calcium/calmodulin dependent protein kinase I)
- CAMTA2 (calmodulin binding transcription activator 2)
- STT3A (STT3 oligosaccharyltransferase complex catalytic subunit A)
- TTC33 (tetratricopeptide repeat domain 33)
- SIRT2 (sirtuin 2)
- IPO8 (importin 8)
- RNPEPL1 (arginyl aminopeptidase like 1)
- TYRP1 (tyrosinase related protein 1)
- PARP16 (poly(ADP-ribose) polymerase family member 16)
- FAM169A (family with sequence similarity 169 member A)
- SMARCD3 (SWI/SNF related BAF chromatin remodeling complex subunit D3)
- FOSL1 (FOS like 1, AP-1 transcription factor subunit)
- PTPN9 (protein tyrosine phosphatase non-receptor type 9)
- BIN3 (bridging integrator 3)
- ZNF721 (zinc finger protein 721)
- ZNF254 (zinc finger protein 254)
- DYRK3 (dual specificity tyrosine phosphorylation regulated kinase 3)
- YJU2B (YJU2 splicing factor homolog B)
- ALG12 (ALG12 alpha-1,6-mannosyltransferase)
- ZFHX2 (zinc finger homeobox 2)
- ZDHHC18 (zDHHC palmitoyltransferase 18)
- SMAD7 (SMAD family member 7)
- AXIN1 (axin 1)
- VWA1 (von Willebrand factor A domain containing 1)
- FAM184A (family with sequence similarity 184 member A)
- NPTX1 (neuronal pentraxin 1)
- ATG2A (autophagy related 2A)
- RFXAP (regulatory factor X associated protein)
- TBC1D2B (TBC1 domain family member 2B)
- TMEM115 (transmembrane protein 115)
- ACSF2 (acyl-CoA synthetase family member 2)
- TUBG2 (tubulin gamma 2)
- ZNF324 (zinc finger protein 324)
- SIRT6 (sirtuin 6)
- POTEKP (POTE ankyrin domain family member K, pseudogene)
- SMPD2 (sphingomyelin phosphodiesterase 2)
- STX1A (syntaxin 1A)
- RWDD3 (RWD domain containing 3)
- LAMB3 (laminin subunit beta 3)
- SLC12A8 (solute carrier family 12 member 8)
- TARP (TCR gamma alternate reading frame protein)
- TMEM39B (transmembrane protein 39B)
- LZTS3 (leucine zipper tumor suppressor family member 3)
- VPS39 (VPS39 subunit of HOPS complex)
- PADI2 (peptidyl arginine deiminase 2)
- CHAC1 (ChaC glutathione specific gamma-glutamylcyclotransferase 1)
- ZNF37BP (zinc finger protein 37B, pseudogene)
- ETV6 (ETS variant transcription factor 6)
- RASSF1 (Ras association domain family member 1)
- PTPRU (protein tyrosine phosphatase receptor type U)
- SLC35C1 (solute carrier family 35 member C1)
- KLHL26 (kelch like family member 26)
- KCNN4 (potassium calcium-activated channel subfamily N member 4)
- LYL1 (LYL1 basic helix-loop-helix family member)
- MUM1
- MEFV (MEFV innate immunity regulator, pyrin)
- ABHD4 (abhydrolase domain containing 4, N-acyl phospholipase B)
- STBD1 (starch binding domain 1)
- SERPINF1 (serpin family F member 1)
- ZNF573 (zinc finger protein 573)
- ZNF571 (zinc finger protein 571)
- CFD (complement factor D)
- KCNK15 (potassium two pore domain channel subfamily K member 15)
- XYLT2 (xylosyltransferase 2)
- PCDHB3 (protocadherin beta 3)
- APOD (apolipoprotein D)
- H2AC13 (H2A clustered histone 13)
- ZC3H3 (zinc finger CCCH-type containing 3)
- WDR33 (WD repeat domain 33)
- LY6D (lymphocyte antigen 6 family member D)
- MICAL1 (microtubule associated monooxygenase, calponin and LIM domain containing 1)
- RPGR (retinitis pigmentosa GTPase regulator)
- SLC25A21 (solute carrier family 25 member 21)
- PHF14 (PHD finger protein 14)
- CNKSR1 (connector enhancer of kinase suppressor of Ras 1)
- CTC1 (CST telomere replication complex component 1)
- HS1BP3 (HCLS1 binding protein 3)
- SEC22A (SEC22 homolog A, vesicle trafficking protein)
- ZNF250 (zinc finger protein 250)
- GIT1 (GIT ArfGAP 1)
- CBX8 (chromobox 8)
- STAG3 (STAG3 cohesin complex component)
- PLEKHA2 (pleckstrin homology domain containing A2)
- YY2 (YY2 transcription factor)
- TRPM4 (transient receptor potential cation channel subfamily M member 4)
- EHHADH (enoyl-CoA hydratase and 3-hydroxyacyl CoA dehydrogenase)
- KRI1 (KRI1 homolog)
- DTX4 (deltex E3 ubiquitin ligase 4)
- ASAP1-IT1 (ASAP1 intronic transcript 1)
- MAST3 (microtubule associated serine/threonine kinase 3)
- C19orf73 (chromosome 19 open reading frame 73)
- ALS2CL (ALS2 C-terminal like)
- DNAJB2 (DnaJ heat shock protein family (Hsp40) member B2)
- ZNF639 (zinc finger protein 639)
